Organism: Rattus norvegicus
Source: Enrichr library DrugMatrix
Set type: genes differentially expressed in rat or human cells and tissues after a compound
Resource: https://ntp.niehs.nih.gov/drugmatrix/

Up-regulated or higher (288):
Abhd14b, Acaa1b, Acaa2, Acox1, Acss2, Adh1c, Adss2, Adtrp, Auh, Agxt2, Ak3, Akr7a3, Aldh3a2, Anapc2, Ankrd46, Ap2m1, Apcs, Apoe, Apoo, Arf4, Arfgef1, Arid2, Atp1b1, Atp1b3, Atp5f1a,
Atp5mc3, Atp5pb, Atp6ap2, Atp6v1a, Atp6v1f, Baat, Banf1, Baz1b, Bpnt1, C1h11orf58, C1qbp, Calm3, Capn15, Casr, Ccl6, Cd63, Cd74, Cdc42, Cdk5, Cdkn2c, Cdv3l1, Cert1, Chd1l, Chpt1, Chst10,
Ciapin1, Cib1, Cisd1, Clcn1, Clns1a, Clp1, Clybl, Cnn3, Col4a1, Cp, Cpd, Cr1l, Cryz, Ctdsp1, Ctsd, Cxxc5, Cycs, Dao, Dcn, Ddc, Ddx50, Decr1, Dlat, Dnajc8, Dnajc9,
Dpp4, Dusp7, Dync1i2, Dynll1, Egln1, Ehhadh, Eif3h, Eln, Emc3, Epcam, Ephx1, Eps8, Faap24, Fars2, Fbxo9, Fcgrt, Fhl1, Fmo1, Folr1, Foxa3, G0s2, Gatm, Gchfr, Gclm, Gfm1,
Ghdc, Gk, Gldc, Glmp, Glod5, Glul, Glyatl2, Gpm6a, Gstp1, Gstt3, Hacl1, Hadhb, Hao2, Hddc3, Herpud1, Hmga2, Hmgb2, Hmgn1, Hnrnpa1, Hrg, Hspa5, Hspa8, Ibsp, Id3, Idh3g,
Il33, Inhbe, Ivns1abp, Kiaa1191, Klk1b3, Kmo, Kti12, Lad1, Lage3, Lamp1, LOC120102456, LOC302085, LOC690109, Lrp2, Lrpap1, Lrpprc, Lsm5, Ltbp4, Lypla2, Marchf6, Mat2b, Med1, Mgat3, Mgp, Mrfap1,
Mrpl43, Mrps12, Mrps24, Mrps30, Mrps35, Mrps5, Mterf4, Mtmr2, Mtss1, Nat8f3, Ndel1, Ndufa3, Ndufb11, Ndufb8, Ndufs7, Nipsnap1, Nlgn2, Nlrp6, Nme2, Npc2, Nptxr, Nr1h4, Nus1, Osgin1, P4hb,
Pabir1, Palm2akap2, Pcbp1, Pcca, Pck1, Pcmtd2, Pdk2, Pecr, Perp, Pgam1, Pgk1, Phb2, Plpbp, Plpp6, Pnpla2, Popdc2, Ppfia4, Ppp2r1b, Ppp3r1, Psma1, Psmc1, Psmc5, Ptcd3, Pttg1ip, Pum2,
Pxmp4, Pyroxd2, Rad23b, Rapgef5, Rbm39, Rere, RGD1564906, Rheb, Rnasek, Rnf5, Rpl6, Rps5, Rps8, Rraga, Sc5d, Scn4a, Sec11a, Sec23b, Sec31a, Secisbp2l, Sert1, Slain2, Slc13a2, Slc22a5, Slc25a10,
Slc25a3, Slc25a30, Slc25a45, Slc27a2, Slc28a1, Slc6a13, Slc7a7, Smad5, Smc3, Smim8, Snw1, Snx3, Snx5, Sod1, Spag9, Sparc, Spp2, Sptbn1, Ssna1, Stard7, Stradb, Stt3b, Suclg1, Dst, Tacr1,
Taf4, Tagln2, Taldo1, Tardbp, Timm23, Timm8a1, Tle5, Tmed9, Tmem150a, Tmem50b, Tmem51, Tns1, Tomm22, Top1, Tpd52l2, Tpm4, Tprg1l, Tpt1, Trappc5, Tsen34, Tspan3, Ttyh3, Txnip, UGT1A6, Uqcrc2,
Usp14, Usp21, Usp5, Vamp2, Vdac3, Vegfa, Vps51, Wbp2, Wdfy1, Wdr36, Wsb2, Zc3h15-ps3, Zfp36l1

Down-regulated or lower (312):
Park7, Fahd2a, Bnip3l, Maged2, Aif1, C18h18orf32, Rps11, Plac8, Lyz2, Thnsl2, Samm50, Atp5mc1, Ube2r2, Tdrd7, Uqcrh, Wfdc2, Slc38a3, Pgrmc1, Sostdc1, Rpl29, Slc22a1, Dusp11, Rpl35a, Hexa, Srsf5,
Sdf2l1, Rab11b, Slc22a12, Msrb1, Mrps23, Gsr, Mcee, Mgst1, Chchd3, Rpl39, Pnp, Dram2, Ezr, Acy1, Ythdf1, Fth1, Nedd8, Acat1, Rab29, Cops4, Ndfip1, Acadm, Slc29a3, Tsku, Xylb,
Amfr, Luc7l2, Mrpl53, Ncbp1, Gadd45gip1, H1f0, Espn, Rps15, Anxa1, Slc22a2, Rab17, Aspa, Psmb4, Dpp7, Ppp1ca, Usp3, Pfdn1, Slc4a4, Timm13, Bmal1, Scoc, Son, Rin2, Washc3, Uso1,
Cdc50a, Grpel1, Nit2, Ndufs2, Txndc12, Fxyd2, Ywhah, Gatad1, Hikeshi, Sccpdh, Nap1l4, Ephx2, Mrpl41, Psma4, Tfrc, Tst, Rida, Tollip, Lypla1, Txn1, Rpl12, Atp6v0b, Bckdhb, Ndrg1, Gpx3,
Xpo1, Rps6, Dnttip2, Bola3, Hadh, Snapin, Tubb4b, Galnt11, Stmn1, Sephs1, Nrep, Odc1, Mbtps1, Cops9, Atp5po, Rpl23, Cox7b, Bri3, Selenof, Timm17b, Atp6v1h, Glrx3, Psmd12, Pnrc1, Hbp1,
Cyp2e1, Tmem126a, Psmb3, Acta2, Isca1, Abcb10, Krt7, G6pc1, Dcxr, Rps17, Anapc11, Cox7a2l, Vdac2, Mtch2, Igfbp5, Cpt1a, Cdh1, Sesn1, Pdcd6ip, Cela1, Ggh, Tmem256, Hsd11b2, Kcna2, S100a4,
Pth2r, Ipmk, Pitpnb, Ndufb7, Tarbp2, Ethe1, Tsc22d1, Cmbl, Mgat4b, Tbca, Pgap6, Egf, Immt, Fmc1, Cd99l2, Etfb, Khk, Ugdh, Itm2c, Actl6a, Ran, Ybx1, Hspe1, Sult1c2a, Nsun2,
Trim35, Tyrobp, Rpl32, Ahcy, Cstb, Pacsin2, Cpq, Prph, Usf2, Prdx2, Dnlz, Tmed2, Hcfc1r1, Paxx, Acyp1, Psmb7, Tmem14c, Eef1b2, St3gal6, Ankrd10, Acadl, Pccb, Ubl3, Tmem223, Ren,
Sdhb, Pfdn5, Id2, Cox5a, Kat2b, Sae1, Eif2s1, Rpl10a, Phpt1, Fbp1, Ccng1, PTHR1, Mrps7, Selenop, Ndufa5, Ppargc1a, Cltrn, Fbl, Mrpl16, Acsl4, RT1-Da, Mal2, Inmt, Anpep, Lactb2,
Babam2, Exosc5, Aadat, Gbe1, Bsg, Defb1, Rtl8a, Fads1, Mpc1, Slc3a2, Cxcl12, Gclc, Mrpl15, Mrps25, Hnmt, Cops6, Psph, Map4k3, Tm9sf2, Kgd4, Uqcc2, Ca2, Cyb5a, Ccn2, Fbxo22,
Clcnka, Pmp22, Oplah, Naxd, Ndufa10l1, Calb1, Cdk20, C5h1orf210, Htra1, Fuom, Tmem50a, Guk1, LOC100910973, Rps20, Slc22a18, Rpsa, Acsm2, Slc7a12, Tent4b, Nudt4, Mrpl28, Rpl10, Rps10, Kdelr1, Shmt2,
Psmb10, Gsta2, Fibp, Cpeb4, Fbxw5, Naxe, Rbis, Dpys, Gspt1, Rpl21, Abca2, Pkig, Prxl2b, Cope, Rps19, Pts, Ldhb, Alas2, Ciao2a, Tmed10, Septin2, Tgoln2, Atp5mf, Rps3a, Atp5f1c,
Tmed7, Ptpn23, Fam120a, Prodh2, Tff3, Bkgd, Slc16a1, Mlycd, Nr2f6, Ctsh, Jade1, Psma5

Gene set: Gemfibrozil-100 mg/kg in Corn Oil-Rat-Kidney-1d
